CPC014 HA1E 6H-hy-11004-10.0
Homo sapiens, Enrichr library LINCS L1000 Chem Pert

Set type: genes differentially expressed after treatment with a drug or compound
Resource: https://clue.io/

Up-regulated or higher (39):
- ACBD3 (acyl-CoA binding domain containing 3)
- ACO2 (aconitase 2)
- ADAM17 (ADAM metallopeptidase domain 17)
- AKAP13 (A-kinase anchoring protein 13)
- ALG6 (ALG6 alpha-1,3-glucosyltransferase)
- ANK1 (ankyrin 1)
- ANXA2P2 (annexin A2 pseudogene 2)
- AP3S2 (adaptor related protein complex 3 subunit sigma 2)
- ARID4B (AT-rich interaction domain 4B)
- BRD4 (bromodomain containing 4)
- CBLL1 (Cbl proto-oncogene like 1)
- CCL18 (C-C motif chemokine ligand 18)
- CD58 (CD58 molecule)
- CLEC4A (C-type lectin domain family 4 member A)
- CLOCK (clock circadian regulator)
- DGCR6L (DiGeorge syndrome critical region gene 6 like)
- DLGAP4 (DLG associated protein 4)
- DSP (desmoplakin)
- DUSP7 (dual specificity phosphatase 7)
- DYNC1LI2 (dynein cytoplasmic 1 light intermediate chain 2)
- ELK1 (ETS transcription factor ELK1)
- ELK4 (ETS transcription factor ELK4)
- FCAR (Fc alpha receptor)
- GABBR2 (gamma-aminobutyric acid type B receptor subunit 2)
- GATA2 (GATA binding protein 2)
- GRB7 (growth factor receptor bound protein 7)
- H2BC8 (H2B clustered histone 8)
- ISL1 (ISL LIM homeobox 1)
- ITPR1 (inositol 1,4,5-trisphosphate receptor type 1)
- LSM14A (LSM14A mRNA processing body assembly factor)
- MSX1 (msh homeobox 1)
- RELB (RELB proto-oncogene, NF-kB subunit)
- RETREG2 (reticulophagy regulator family member 2)
- RGS2 (regulator of G protein signaling 2)
- TMEM97 (transmembrane protein 97)
- TRIM13 (tripartite motif containing 13)
- TSKU (tsukushi, small leucine rich proteoglycan)
- UBQLN2 (ubiquilin 2)
- WASHC3 (WASH complex subunit 3)

Down-regulated or lower (30):
ABCA5 ABCA6 ADAP2 AIMP2 ALOX5AP AMDHD2 AMIGO2 BATF CACNA1I DPP6 DRAP1 DSG2 FAM120A FGA GTF2E2 HEG1 HLA-DMA HLA-DRA HLTF KNL1 LINC01565 LPGAT1 PAX8 PTPN1 RAI14
SH3BP5 SIKE1 UTP25 XBP1 ZNF821
